Gene set: CPC016 A549 6H-teniposide-10.0
Species: Homo sapiens
Database: Enrichr library LINCS L1000 Chem Pert
Set type: genes differentially expressed after treatment with a drug or compound
Resource: https://clue.io/

Up-regulated or higher (93):
ADCY2, ADH5, ADRA1A, AIF1, ALOX5AP, ANKRD26, ANXA11, AP2S1, APMAP, APOE, ARID5B, ARL4A, ASB4, ATG9A, ATOSB, ATP2B2, ATP6V0E1, BMP3, BTF3P11, BUB1, C11orf71, CCDC59, CCHCR1, CD163, CLASP2,
COPZ2, CPNE3, CPOX, CREB3L1, CUL5, DDB2, DDIT4, DDX28, DGCR6L, DTL, DYRK1B, EDEM3, ELAVL2, ENC1, FAM90A1, FGA, FRZB, GLP2R, GLUL, GNAT1, GNL3L, HBS1L, HSPA13, HUNK, IGFBP1,
IGFBP2, IL16, IL6ST, IMPG1, IRS1, ITGA5, ITGA6, KCNK7, KLK3, LAP3, LCN2, LSM14A, MARS1, NAXD, NEDD4L, NPHS1, NPHS2, NPRL3, NPY, NR1H2, NRF1, NRG1, OAT, P4HTM, PDIA6,
PPP1CA, PRCP, PTPRF, PTPRJ, RAB11FIP2, RASGRF1, REX1BD, RFC5, SHTN1, SSBP2, STAT3, STOML2, STXBP1, TAF4, TMEM186, TRIM13, UBE2C, UBQLN2

Down-regulated or lower (108):
CDKN1C, PRKAR1B, SLC38A6, CACNB1, AMIGO2, GRK3, ZSCAN16, TFDP1, SRC, SSTR3, CHRNG, GFI1B, PLXDC1, DUT, LAGE3, GPLD1, SGF29, ASB1, SPINK2, SEC22B, ABCC6, AQP1, AOX1, GPRASP3, PLXNA1,
ZNF787, RAC2, PLEKHH3, IARS2, BCKDHB, MYBL2, SLF2, RFX1, RPN1, ESRRA, AKIRIN2-AS1, SLC29A1, PLS3, CNTLN, AGK, ZSCAN12, EMX1, TMA16, GRIN1, ZC2HC1C, ATP5MJ, EDA, ANK1, ADAM28, ALDH6A1,
CTRB2, LINC00574, B3GALT1, SNHG20, H3C11, TMCO1, ZNF862, FOXD2, ARHGDIB, ABCC8, MELK, PIK3R3, AURKB, ERAP1, WASF3, DDR2, RNASEH2A, CXCL13, SLC22A1, PLSCR4, FERMT2, SIKE1, MTCL1, HROB, BNC2,
DENR, FBXO5, SPN, ZNHIT6, ACSL5, CSTF1, FOXM1, ZNHIT2, AOPEP, ADM, OXCT1, ATXN7L1, ERC2, DAXX, CAPNS1, PODXL, CEP131, GPATCH3, FDFT1, APOA1, PGCKA1, PLP1, MROH9, ZNF783, PLSCR2,
ZNHIT3, LILRA6, GAS2, ERGIC3, BAD, NUP62, ZNF79, CASP2
